FOXL2 KD HUMAN GSE39890 CREEDSID GENE 2739 DOWN
Homo sapiens, ChEA3 benchmark signatures

Content: genes that go down after a single transcription factor is knocked out, knocked down or overexpressed (GEO study)

Genes (267):
ACOX1, ACP5, ADIRF-AS1, AKT1S1, AMD1, ANKRD20A9P, ANKRD33B, APPL2, ARHGAP42, ARHGDIG, ATP6V1A, BCAT2, BCL9, BICC1, BRCA2, C3AR1, CACNA2D3, CAPN15, CASTOR1, CCNJL, CD34, CDCA7L, CDH18, CDH4, CDH6,
CEMIP2, CFI, CLSTN1, CMTM8, COL3A1, COL5A1, CPN1, CPOX, CRHBP, CSF2RB, CTDSP2, CTSC, CUEDC1, CYTH3, DCAF10, DDI2, DDX60, DGKH, DNAAF11, DNAJC6, DSG2, ELL2, ESF1, EXOC6, FAM106A,
FAM186B, FAT4, FBXW11, FERMT2, FGF13, FIP1L1, FLRT3, FMN2, FOXD2, FOXL2, FRAT1, GAS2L3, GCLM, GCNA, GIMAP2, GOLGA6L5P, GPBP1, GPR78, GTF2H2B, H3C10, HAS2, HCG22, HDAC1, HECTD3, HNRNPU,
HOXC6, HYMAI, IFI16, IFI44L, IFI6, IFIT1, IFIT2, IFIT3, IFITM1, IFT46, INSC, IRF7, ISG20L2, ISOC1, ITPRID2, KBTBD7, KIAA1586, KMO, KMT2A, KPNA3, KRR1, KRTAP1-5, LBH, LDLRAD4-AS1, LINC00205,
LINC00494, LINC00685, LINC01111, LINC01181, LINC01187, LMNB1, LRIG3, LRRC2, LRRN1, LURAP1L, LY6G5C, LYPLA1, MAGEA1, MAP2K4, MAPK8, MATCAP2, MCM9, MDFIC, MED1, MFAP1, MGMT, MICU3, MIR186, MIR30C2, MLLT11,
MOB1B, MORC3, MORF4L2, MTCH2, MTMR9, MX1, MX2, N4BP3, NAA40, NAA50, NCEH1, NEIL3, NEK3, NEK4, NFKBIZ, NLRP6, NNT-AS1, NPAP1, NRIP1, NTN3, NUDT12, OAS2, OPN3, OR10A5, OR51I2,
P2RY4, PABPC3, PAQR3, PARP12, PARP9, PARS2, PCDH9, PCDHAC2, PDPR, PI4KB, PIP4K2A, PLA2G4A, PLS1, PMAIP1, POLE3, PPP2R1B, PPRC1, PRL, PRRG1, PTPRG-AS1, PURB, RAB12, RAP1GDS1, RBBP5, RBM14-RBM4,
RBPMS2, RHOBTB1, RIGI, RMND5A, RPGR, RPL13P5, RPL23AP32, RPRD1A, RPS10, RRH, RRP7A, RUBCN, RUNX1-IT1, RXRA, S1PR1, SEC23A, SEMA3A, SEPTIN7-DT, SESN2, SGCA, SH3RF1, SHPRH, SIGLEC5, SKI, SLC16A14,
SLC16A9, SLC19A2, SLC37A3, SLC39A11, SLC39A14, SLFN11, SMIM43, SNHG5, SNORA21, SPAG7, SPAG9, SPATA18, SPINK4, SPSB1, SRSF6, ST6GALNAC2, STAT1, SYBU, SYCE2, SYNE3, SYT6, SYTL2, TADA2B, TAS2R5, TBCCD1,
TCAF1, TCF4, TCF7L2, TET1, THAP9-AS1, TMA16, TMEM176A, TMEM200B, TMEM255A, TMEM38B, TMEM39A, TMOD1, TNNI3K, TOLLIP, TOP1, TRHDE, TRIM58, TRIM72, TRMT6, TSPYL3, TSPYL5, TTYH2, TXNIP, UGDH, UNC5B,
USP18, WDR5, WWP1, XAGE3, XK, ZBED3, ZBTB18, ZBTB39, ZBTB46-AS1, ZNF112, ZNF195, ZNF285, ZNF320, ZNF488, ZNF618, ZRANB2, ZSWIM5
